HOXA10
Homo sapiens, Harmonizome dataset LINCS L1000 CMAP CRISPR Knockout Consensus Signatures

homeobox A10. In vertebrates, the genes encoding the class of transcription factors called homeobox genes are found in clusters named A, B, C, and D on four separate chromosomes. Expression of these proteins is spatially and temporally regulated during embryonic development. This gene is part of the A cluster on chromosome 7 and encodes a DNA-binding transcription factor that may regulate gene expression, morphogenesis, and differentiation. More specifically, it may function in fertility, embryo viability, and regulation of hematopoietic lineage commitment. Alternatively spliced transcript variants have been described. Read-through transcription also exists between this gene and the downstream homeobox A9 (HOXA9) gene. [provided by RefSeq, Mar 2011] (NCBI Entrez Gene Database, 3206)

Link: https://ncbi.nlm.nih.gov/gene/3206
Set type: gene perturbation
Association: gene-gene associations by differential expression of gene A following perturbation of gene B
Measurement: gene expression by L1000 assay

Increased expression (250):
ADD3, ARID4A, AOC1, SLC16A1, HACD3, CEACAM1, LGALS13, CD200, MMD, PRAME, SLC5A6, MAL, VAV3, GSTP1, SELENOW, ANXA3, CDH2, ADH5, KLK10, GAPDH, PECR, ANGPT1, H1-10, AMD1, HSPA1A,
KRT19, TAGLN2, OLFM1, CXCL3, PAN2, GNAQ, CHEK2, KRT8, NME4, TARBP1, LGALS1, SET, STAT5B, PCP4, PTTG1, CXCL5, COCH, CKS2, OXA1L, CYB561, UBE2S, FABP7, ARPC5, PDE4B, CD69,
TP53I3, PPBP, IFRD2, FOLR1, TSPYL5, GPA33, TFDP1, IL1RN, HSD17B6, ANXA4, BTG3, PLK1, NCK1, PPA1, TOMM20, MEN1, TFDP2, FAM162A, AREG, RGS5, CCK, ATF4, MGST3, IGFBP2, SKIC8,
CALR, NUDT21, ISG20, LAMA3, SLC2A3, HSPA2, TMEM38B, CCNA2, WSB2, ILK, LZTS3, ABLIM1, ST3GAL6, GAP43, PIGP, PNO1, PHACTR1, SERPINB1, RGCC, ITGAE, B3GNT2, B4GALT6, EIF2S3, NPY, TSPAN7,
TESC, HMMR, GABRP, IL1RAP, ZNF165, KLK7, VDAC2, IVNS1ABP, LEFTY1, RAMP1, IDI1, AHCY, TPX2, RNPS1, MARCKSL1, PTGS2, CDH1, DNMT3A, PEBP1, CRK, RFK, PRKCB, GABRE, KIF14, CSPG5,
EXOSC4, GGH, PLPPR4, ASPM, GSTZ1, ISG15, BAALC, ELP5, JUNB, BCL2A1, ACTA2, ESD, MMP3, KLHL9, IL15, CCNG1, ABCB1, MRPS16, CX3CL1, CDC45, RUBCNL, CYBA, FAM30A, S100A10, ROBO1,
FABP1, DNAJA1, RPIA, DCK, STMN2, SPRY2, RSRP1, ACAA2, NOSIP, CHRNA3, RBMX, QPRT, GGPS1, SCD, CLTB, CCNF, PRMT1, GREB1, XIC, MAPRE1, IL1R2, GNG4, KCNJ8, SERPINB2, TMEM158,
CRABP1, CCT4, ETNPPL, TM4SF1, SELL, ATF3, SUMO3, ANXA6, GOLGA7, WFDC2, C11orf21, ME2, BAG2, RSL24D1, ZBED2, KLF10, SEPTIN6, RIPK2, EMP1, XAF1, RGS4, POLR2I, ST6GALNAC5, UBE2L3, JOSD1,
VRK3, PBK, LGALS4, ADPRM, AQP4, MAP2K5, CD83, SMAGP, HSPH1, ATP5F1C, SERPINF1, SMYD2, FLNA, CBFB, ISL1, TEX10, CPS1, ICAM2, CDH6, DUSP8, DMD, ARL6IP1, PTGER2, PLGRKT, LETMD1,
CD7, PROM1, PFDN5, RNASET2, BAX, IFI44L, KLK5, GABRA5, MAP2K6, PLS1, NAB1, AHSG, RPL39L, HMGA1, EIF5A, ELOVL2, TMEM33, RLIG1, IFI44, C1QBP, MAFF, DAZAP2, ECHDC1, PPID, TRAF3IP2

Decreased expression (250):
AMIGO2, APOD, AQP3, SSBP2, MTCL1, ACSL1, WDR7, MAF, ARHGAP29, DCLK1, COL4A5, MAN1C1, CYP1B1, MLPH, FGFR1, SERPINE2, KDM5D, FBP1, SULT1C2, RPS4Y1, GALNT7, IRS1, BLNK, EPHX1, ADIRF,
TGFBR3, CAV2, CCN2, JCHAIN, RTN1, NAT1, ADAM9, STK39, CRISP3, MYO1D, PLAAT3, TUBB2A, SCPEP1, NAV3, SCUBE2, ITGA3, AGR2, LHFPL6, TOX3, CLU, CFH, P4HB, ADCY9, PDGFA, CX3CR1,
ZMYND8, MICAL2, ZNF217, CAV1, CHST15, TNS3, CPA3, RAB40B, KAZN, DDX42, CCL5, JAG1, CPD, NDNF, MAGED1, POU2AF1, NBEA, TTC39A, PDGFD, TIAM1, PLA2G2A, OGFOD3, F13A1, MAP3K5, HLA-DQA1,
TBC1D9, PXDN, TDO2, CTTN, SRGN, GULP1, S100A8, PIP, PHLDA2, CD9, PDGFRA, CLGN, SCGB2A2, SLIT2, RCAN2, FNDC3B, CHN2, CYBC1, CYB5R1, VLDLR, ADH1B, CTSC, MT1X, DCN, SRPK2,
FRY, FZD2, ZNF91, SYNE1, EXOC7, TMEM131, HYOU1, RRBP1, BCL2L1, TRRAP, MICB, BPHL, SEMA3C, TMEM255A, ASNS, STEAP3, SFRP4, TFF3, PIAS3, BASP1, STXBP2, EEF1A2, BHLHE41, MYOF, SGCB,
ZNF512B, GIMAP4, VEGFC, TM9SF3, PDGFRL, GEM, KCTD12, PBX3, SYNE2, ZBTB16, LRIG1, SYNE3, ENTPD4, HOXB2, GUSB, AHNAK2, NIBAN1, LRRC17, MICU2, YBX3, LY96, DEPP1, GNA11, ACO1, ALOX5,
FRZB, GPRC5C, FOXD1, PPIC, SDHAP1, NUCB2, ANKRD11, GRIA2, HECA, FYCO1, CPB1, PLXNC1, AKR1B1, MZB1, DEGS1, IFI16, SYBU, FLNC, RNF115, FASN, SDHA, DAB2, NID1, SERPINB8, PDGFC,
ITGB4, SLC46A3, HOMER3, KRT1, GOLM1, HOXC6, AKR1C1, TNFRSF1A, FAM110B, PHTF2, ANO1, MAN2A1, SCGB1A1, UBR4, FCGR2B, MET, ZZEF1, TACC2, HS3ST1, IL6R, EIF1AY, TLR4, NOVA1, EXPH5, AZGP1,
ABHD6, WLS, ZKSCAN1, HSPA6, BRD4, NSF, PRUNE2, ASPN, PDLIM3, NOTCH2, RAB38, NEFH, NGFR, PLEKHA5, NPC1, RFNG, RRS1, MAP4K3, PRPSAP1, LYZ, KCND3, FUCA1, CDC5L, PDIA4, IRF4,
SDC1, CSF2RB, CENPU, ANOS1, USP47, FIS1, MORC4, SLC39A6, PRKCZ, C1QB, CITED2, ADRB2, PRDX2, CCZ1B, MDK, NAGA, TNFRSF17, PLA2G4A, PXN, ENPP1, MBL2, IL7R, SLC37A4, GLRB, AKR1C2
